Organism: Mus musculus
Source: Enrichr library Gene Perturbations from GEO
Set type: genes differentially expressed after knockdown, knockout, mutation or overexpression of the named gene
Resource: http://www.ncbi.nlm.nih.gov/geo/

Up-regulated or higher (448):
1600014C10Rik, Abca1, Abcb1a, Abcd1, Abcg1, Ccr9, Adam10, Adamts14, Adcy6, Adgrg5, Ago2, Alg11, Alg14, Ammecr1, Ankib1, Aplp2, Apobec3, Apol7b, Aqr, Arap2, Arhgap11a, Arhgef12, Arhgef6, Arl5a, Arl8b,
Arpc1a, Arpp19, Arrdc3, Arrdc4, Art2b, Atp7a, Atp8b4, AW112010, B2m, Bank1, BC005685, BC018473, BC030336, Bcl3, Bmp2k, Bpnt2, Brwd3, Btg1, Btg2, Cacnb3, Calcrl, Calm2, Calr, Capg, Capza2,
Cbx5, Ccdc102a, Ccna2, Ccnd2, Ccng1, Ccpg1, Ccr7, Cd200r1l, Cd200r4, Cd27, Cd274, Cd4, Cd47, Cd69, Cd74, Cd86, Cd96, Cep97, Cish, Clic4, Clta, Cltc, Cmpk2, Cog4, Cops2,
Coro2a, Cpeb4, Cpm, Cpt1a, Crim1, Csde1, Ctnnb1, Ctse, Ctss, Cul3, Cxcr4, Cyria, D17H6S56E-5, D730005E14Rik, Ddit4, Ddx3x, Ddx60, Dennd3, Dhx40, Dnajc3, Dnmt3a, Dntt, Dpp4, Dpy19l1, Dstn,
Dtx3l, Dynll1, Ece1, Edem1, Edem3, Elovl5, Erap1, Etnk1, Etv6, Fam111a, Fam98a, Fas, Fbxo11, Fem1b, Fkbp5, Fndc3a, Gadd45g, Galnt7, Gata1, Gata3, Gbp11, Gbp2, Gbp3, Gbp4, Gbp5,
Gbp6, Gbp7, Gbp8, Gbp9, Gimap4, Gimap7, Gm12185, Gm12250, Gm8221, Gmfb, Gpr146, Gpr83, Gramd2b, Grap2, Gsap, Gsn, Gtf2i, Gvin-ps3, Gvin1, Gvin2, H1f1, H1f2, H1f5, H2-Aa, H2-L,
H2-Q6, H2-T24, H2ac10, H2ac18, H2ac19, H2ac21, H2ac23, H2ac6, H2ac7, H2bc13, H2bc18, H2bc23, H2bc3, H2bc4, H2bc6, H2bc7, H2bc8, H2bc9, H3c10, H3c11, H3c14, H3c2, H3c3, H3c4, H3c6,
H3c8, H3f3b, H4c1, H4c2, H4c3, H4c9, Heatr5a, Heg1, Herc6, Hexim1, Hif1an, HIST1H2AP, Hmox2, Hsd11b1, Hsp90b1, Hspa4l, Hspa5, Iars1, Idh2, Ifi213, Ifi44, Ifi47, Ifih1, Ifit1, Ifit3,
Ifit3b, Ifitm3, Ifnar1, Igf2r, Igfbp4, Iigp1b, Iigp1c, Il10rb, Il18bp, Il21r, Il27ra, Il2rg, Il4ra, Insl6, Iqgap2, Irf1, Irf7, Irgm1, Irgm2, Isg20, Itgav, Itgb2, Itgb3, Itgb7, Itih5,
Itm2b, Jak1, Kat2b, Kbtbd11, Kbtbd8, Kif23, Klrd1, Kpna2, Lamp2, Laptm4a, Lbr, Lgals3bp, Lgals8, Lipa, Lipo1, Lpp, Ly6a, Ly6c1, Ly6e, Ly75, Lyz2, Lztfl1, Man1a, Man2a1, Map3k8,
Mapk6, Mapkapk2, Mcl1, Mcoln2, Mela, Mgat4a, Milr1, Mknk2, Mmd, Morf4l1, Mov10, Mpeg1, Ms4a1, Psap, Mtmr9, Mx1, Mx2, Nabp1, Nampt, Nav2, Ncf1, Ndst1, Neb, Nedd4, Nek7,
Nfe2l2, Nfkbia, Npas2, Nptn, Nr1d1, Nup210, Oas1b, Oas2, Oas3, Oasl2, Odad1, Ogfr, Osbpl8, Otud4, Parp12, Parp14, Pde2a, Pde3b, Pde7a, Pdia3, Pdk1, Pecam1, Pgrmc1, Phf11a, Picalm,
Pik3cd, Pik3ip1, Pip4k2a, Pisd-ps3, Pkp4, Plaat3, Pld3, Plp2, Pmepa1, Pnp, Pnp2, Podnl1, Polr2a, Pomt2, Pon2, Ppic, Ppp1r9b, Ppp2cb, Ppp6r3, Pros1, Psmb10, Psme1, RAB1, Rab12, Rab2a,
Rab3ip, Rap1gap2, Rasgrp1, Rbm43, Rcn1, Rfx5, Rigi, Rnf19a, Rnf213, Rnf43, Rps6ka3, Rras2, Rsad2, Rtp4, Samhd1, Scarb2, Sec23a, Secisbp2l, Sel1l, Selenop, Sema7a, Septin2, Serinc1, Serinc3, Serpinb9,
Setd7, Sfi1, Sgcb, Sgk1, Sgk3, Sh3bp2, Sh3bp5, Skap2, Skp1, Slamf1, Slc16a10, Slc30a1, Slc38a2, Slc39a1, Slc39a10, Slc49a4, Slco3a1, Slfn1, Slfn8, Smad3, Smad5, Smchd1, Smurf2, Snrnp200, Socs3,
Sp140, Sp140l2, Spo11, Sptbn1, Srpra, Ssbp2, Stam2, Stap1, Stat1, Stat3, Stat4, Stau1, Sting1, Stk4, Stmn1, Sympk, Sypl1, Tagln2, Tap1, Tap2, Tapbp, Tapbpl, Tdg, Tex2, Tgfbr1,
Tgfbr2, Tgfbr3, Tgm2, Tgtp1, Tlr1, Tm9sf2, Tmem176b, Tmem50b, Tmem59, Tmie, Tnfrsf26, Tnfsf8, Tnks2, Tns4, Top2a, Tor1aip2, Tpcn1, Tpm4, Tpx2, Trafd1, Trappc13, Trim14, Trp53i11, Trp53inp1, Tug1,
Twf1, Txnip, Ube2h, Unc93b1, Usp18, Vamp3, Vars1, Vaultrc5, Vim, Vmn2r96, Vps54, Vwa5a, Wars1, Wdtc1, Wipf1, Xpo1, Xpr1, Ywhae, Zbp1, Zbtb18, Zc3h12d, Zdhhc15, Zmynd8

Down-regulated or lower (152):
Snord73b, Bri3bp, Rplp2, Usp17lc, H2-Ob, Tent5a, Snora21, Rps29, G6pc3, Timp2, Smyd5, Rps3, Rps23, Nab2, Pacsin1, Rps15a-ps6, Snora73b, Ppp1r14b, Rpl28, Rccd1, Gpr183, Gm15772, Rps28, Snord87, Rps27a,
Snora16a, Snord95, Rpl35, Rpl39, Rps5, Rps17, Rps19-ps3, Slc14a1, Rpl37, Cdc14b, Gstt2, Rps15, Snrpg, Syt11, Slc35f2, Stard4, AY036118, Mmgt2, Gm4832, Rps14, Snord68, Snord49b, Pde1b, Rpl12, Gm8580,
Cox7a2l, Scarna17, A430093F15Rik, Cirbp, Prxl2a, Rpl15, Gmfg, Zdhhc23, Cd55, Ccdc38, Gas5, Rps27rt, Mrpl23, Mccc2, Rpl35a, Slc28a2, Fads1, Adk, Rpl32l, Rack1, Rida, Rps16-ps2, Mir692-1, Rps10, Acsbg1,
Rpl36al, Rpl36a, Plk3, Id2, Snhg5, Sidt1, Npm3-ps1, Dennd5a, Fdps, Ttc3, Ephx1, Snord104, Nop53, Atp5mj, Dhcr24, Dtx3, Trat1, Sqle, Atp5mc2, Rps26, Gdf11, Tbc1d8, Klk8, Ifi27, Eef1b2, Rpl23a,
Idi1, Top1mt, Rpl13, Snora69, Snora61, Rpl34, Rps4x, Rps24, Nme2, Polr1h, Rps15a, Mir682, Usp17ld, Rpl8, Mettl1, Rpl29, Rps20, Tpi1, Snora73a, Crip1, Rps9, Man2a2, Gm5148, Aldh2, Nr4a1,
Gm5779, F2rl1, Snora24, Slc1a5, Xkrx, Rpsa, Rpl38, Rps19, Rpl10a, Rpl22l1, Snora65, Ndrg2, Nhp2, Ldlr, Rps21, Rplp0, Rps8, Rps12, Rpl34-ps1, A530021J07Rik, Rps7, Ramp3, Rpl31, Gm6402, Fau,
Supt7l

Gene set: Dicer1 KO mouse GSE59848 sample 2791
Study: GSE59848
